# Neratinib_A-427

Organism: Homo sapiens
Source: Harmonizome dataset Tahoe Therapeutics Tahoe 100M Perturbation Atlas
Set type: drug perturbation
Association: gene-drug perturbation associations by differential expression of gene following drug perturbation
Measurement: gene expression by RNA-seq

Neratinib perturbation in A-427 cell line (Tahoe Therapeutics)

Increased expression (100):
- HSP90AA1 (heat shock protein 90 alpha family class A member 1)
- HMGA2 (high mobility group AT-hook 2)
- SEMA3A (semaphorin 3A)
- EHBP1 (EH domain binding protein 1)
- NLGN1 (neuroligin 1)
- HSP90AB1 (heat shock protein 90 alpha family class B member 1)
- SEMA3C (semaphorin 3C)
- YAP1 (Yes1 associated transcriptional regulator)
- INTS6 (integrator complex subunit 6)
- DPYD (dihydropyrimidine dehydrogenase)
- ASPH (aspartate beta-hydroxylase)
- ADIPOR2 (adiponectin receptor 2)
- EGR1 (early growth response 1)
- ZNF804A (zinc finger protein 804A)
- MSRB3 (methionine sulfoxide reductase B3)
- HSPD1 (heat shock protein family D (Hsp60) member 1)
- PCBP2 (poly(rC) binding protein 2)
- SLC7A11 (solute carrier family 7 member 11)
- PABPC1 (poly(A) binding protein cytoplasmic 1)
- ERO1A (endoplasmic reticulum oxidoreductase 1 alpha)
- SCD (stearoyl-CoA desaturase)
- ROBO2 (roundabout guidance receptor 2)
- CENPF (centromere protein F)
- RAB7A (RAB7A, member RAS oncogene family)
- EIF4G1 (eukaryotic translation initiation factor 4 gamma 1)
- POTEF (POTE ankyrin domain family member F)
- NHSL1 (NHS like 1)
- DST (dystonin)
- CCN2 (cellular communication network factor 2)
- CSMD3 (CUB and Sushi multiple domains 3)
- ANKRD17 (ankyrin repeat domain 17)
- STARD4 (StAR related lipid transfer domain containing 4)
- SERPINB2 (serpin family B member 2)
- CUX1 (cut like homeobox 1)
- SMURF2 (SMAD specific E3 ubiquitin protein ligase 2)
- ZSWIM6 (zinc finger SWIM-type containing 6)
- TOP2A (DNA topoisomerase II alpha)
- NAV3 (neuron navigator 3)
- ERC1 (ELKS/RAB6-interacting/CAST family member 1)
- MTHFD2 (methylenetetrahydrofolate dehydrogenase (NADP+ dependent) 2, methenyltetrahydrofolate cyclohydrolase)
- PITPNC1 (phosphatidylinositol transfer protein cytoplasmic 1)
- ASXL1 (ASXL transcriptional regulator 1)
- TUBA1B (tubulin alpha 1b)
- CARD16 (caspase recruitment domain family member 16)
- RASAL2 (RAS protein activator like 2)
- NFAT5 (nuclear factor of activated T cells 5)
- FSTL5 (follistatin like 5)
- SRGAP1 (SLIT-ROBO Rho GTPase activating protein 1)
- DIP2B (DIP2 acetate--CoA ligase B (putative))
- LPP (LIM domain containing preferred translocation partner in lipoma)
- HSPA9 (heat shock protein family A (Hsp70) member 9)
- SKIL (SKI like proto-oncogene)
- MACF1 (microtubule actin crosslinking factor 1)
- VMP1 (vacuole membrane protein 1)
- PCDH9 (protocadherin 9)
- HDGF (heparin binding growth factor)
- LRPPRC (leucine rich pentatricopeptide repeat containing)
- SYT1 (synaptotagmin 1)
- ANXA1 (annexin A1)
- PACS1 (phosphofurin acidic cluster sorting protein 1)
- TPM3 (tropomyosin 3)
- EIF4G3 (eukaryotic translation initiation factor 4 gamma 3)
- EXOC4 (exocyst complex component 4)
- RCOR1 (REST corepressor 1)
- MARCHF4 (membrane associated ring-CH-type finger 4)
- LRRC23 (leucine rich repeat containing 23)
- ANKS1B (ankyrin repeat and sterile alpha motif domain containing 1B)
- KCNQ5 (potassium voltage-gated channel subfamily Q member 5)
- BNIP3L (BCL2 interacting protein 3 like)
- DENND5A (DENN domain containing 5A)
- CCSER1 (coiled-coil serine rich protein 1)
- TPM4 (tropomyosin 4)
- DOCK1 (dedicator of cytokinesis 1)
- ASH1L (ASH1 like histone lysine methyltransferase)
- NEBL (nebulette)
- MTHFD1L (methylenetetrahydrofolate dehydrogenase (NADP+ dependent) 1 like)
- HNRNPC (heterogeneous nuclear ribonucleoprotein C)
- SRRM2 (serine/arginine repetitive matrix 2)
- PRH1 (proline rich protein HaeIII subfamily 1)
- TANC2 (tetratricopeptide repeat, ankyrin repeat and coiled-coil containing 2)
- KDM4C (lysine demethylase 4C)
- L3MBTL4 (L3MBTL histone methyl-lysine binding protein 4)
- CAMK2D (calcium/calmodulin dependent protein kinase II delta)
- TBL1XR1 (TBL1X/Y related 1)
- ASXL2 (ASXL transcriptional regulator 2)
- UAP1 (UDP-N-acetylglucosamine pyrophosphorylase 1)
- PMEPA1 (prostate transmembrane protein, androgen induced 1)
- VTI1A (vesicle transport through interaction with t-SNAREs 1A)
- STAU2 (staufen double-stranded RNA binding protein 2)
- TTC27 (tetratricopeptide repeat domain 27)
- EPHA5 (EPH receptor A5)
- RERE (arginine-glutamic acid dipeptide repeats)
- BNIP3 (BCL2 interacting protein 3)
- PHACTR4 (phosphatase and actin regulator 4)
- JMJD1C (jumonji domain containing 1C)
- PIK3R3 (phosphoinositide-3-kinase regulatory subunit 3)
- TTC3 (tetratricopeptide repeat domain 3)
- MYADM (myeloid associated differentiation marker)
- EPRS1 (glutamyl-prolyl-tRNA synthetase 1)
- STXBP4 (syntaxin binding protein 4)

Decreased expression (100):
VIM GAPDH TMSB10 AREG RPS27A CELF2 MYL12B CXADR TXNRD1 ANKRD12 RPL23 RPLP1 FUS NEK7 AHNAK TPT1 HNRNPA2B1 SLC2A3 MYL12A TMEM41B PDE4D KLHL24 RPS24 RPL34 MDM2
KDM3A MGAT4C MARCHF6 ZNF217 RPL26 RPL12 RPL11 UBC EIF4A2 RPS21 CEP95 KLF6 ADGRG6 EGLN1 PIK3CA RPL35A RPL38 POLR2A ZNF292 RPS6 HNRNPH1 EEF2 TMEM123 ZBTB20 TGIF1
SEPTIN7 RB1CC1 TNPO1 OGA NFE2L2 YBX1 RPLP2 RPL5 ALDH1A1 RPL19 CNRIP1 H1-0 RPL32 RPL4 BRWD3 CEP192 THOC1 ADAM17 NPM1 TIGAR RPL8 RPL9 PJA2 ERRFI1 LMO7
GASK1B EIF3A TAF1D ATP11A WDR45B WSB1 PCNP ELF2 OXR1 CRISPLD1 ATP5F1B FBXL2 PPP2R2A YBX3 CAMTA1 YES1 SMURF1 UBR4 DDX5 PDE4B RBM27 MAP3K2 RAD21 TRMT112 RPS29
